Organism: Mus musculus
Source: Enrichr library Gene Perturbations from GEO
Set type: genes differentially expressed after knockdown, knockout, mutation or overexpression of the named gene
Resource: http://www.ncbi.nlm.nih.gov/geo/

Up-regulated or higher (412):
LOC100038947 Srgn Usp18 Klf6 Fabp4 Clec4d Irak3 Hmgb2 Flna Camp Plaur Apobec1 Igkv8-30 Rsad2 Mt2 Cxcl9 Ncf2 Pla2g7 Cd79a Adam8 Ly6e Pou2af1 Slc2a3 Btg1 Sla
Lpxn Efhd2 BC023105 Tlr1 Nfe2 Lepr Asns Orm3 A2m Rgs18 Evi2a Bach2 Emb 8030494B02RIK Cd14 Mcub Cxcl1 Abracl Cxcl10 Marco Vnn3 Serpine1 Ier3 Cd9 Evi2b
Ffar4 Cdh1 2410006H16Rik Peg3 Acod1 Serpinb6a Cxcr4 130004C03 Fyb1 F13a1 Cdkn1a Pira2 Cblb Rnase6 Orm1 Ccr2 Stk26 Lsp1 Adrb2 Ppargc1a Serpina3g Lrg1 Ccn2 Grem2 Slc25a4
Tifa Cotl1 Calhm6 4833423F13Rik Plekho1 Calml4 Sell Zbp1 Myo1f Clec4a3 Slfn4 Fermt3 Ccl6 Cyba Fcgr3 Igdcc4 Cd44 Slc2a1 Ifi204 Kcne3 Ifit2 Gbp2 Cd37 H2-Eb1 Fpr2
Steap4 Ly86 Pglyrp1 H2-Q7 E330020D12Rik Hspa2 Ifit1 Aldoa Junb Tmsb10 Pstpip1 Apol9b Btk Afp Clec7a Pirb Prtn3 Tgtp1 AI607873 Emp3 Irf8 Cd274 Sh3bgrl3 Clec4n Apol11b
Gyg1 Gpx3 6330407A03Rik Tnfrsf13b Il18bp Il17rb 6030422H21Rik Stfa3 Mmp12 Igfbp1 Mcemp1 BC100530 Ms4a6b Lgals3 Rpap3 Fabp5 AB124611 Slfn2 Cebpd Iglc2 Nfkbiz Olfm4 Ifi44 S100a4 Fcgr4
Was Pmaip1 Gpnmb Rassf5 Trp53inp1 Itgb3 Ms4a1 Cpne8 Themis2 Btla Ear2 Phf11d Gpc3 Cd74 Itgax Trim30a Gpr65 Grn Atp7a Tspan13 Cnn2 Itgb2 Ccng2 Mthfd2 Ctla2b
Mndal Gadd45g Egr1 C9 Vnn1 Vat1 Ehd4 Rgs2 Clec1b Mrtfa Elane Ly6d Ms4a6d Lcn2 Ltf Icam1 Coro1a Mmp8 Tlr2 Ear12 H2-Aa Ppbp Tmcc2 Fgl1 Rgs1
St8sia4 Ctla2a Cyb561 Tff3 Orm2 Ifi202b Sirpb1a Gbp10 Susd6 Iglc3 Oas1a Arhgdib Psat1 Ifi209 Cd24a Akna Anxa5 F2r Lilrb4a Sirpa Cd177 Ptprc Fcmr Coxfa4l3 Gmfg
H2-Q6 GM3601 Ms4a4c Blnk Pik3r5 Nfkbia Thbs1 Ncf4 Myo1g S100a8 Igkv6-23 Laptm5 Manba Csf2rb2 Oasl2 Saa3 Mlxip Spi1 Map3k1 Tnfaip3 Saa1 Pip4k2a LOC100504837 Emilin2 Cd52
Glipr1 5830411K21RIK Ngp C9orf72 Ncf1 Stfa2l1 Cd68 Dnajc12 Vwf Cerk 9930031P18Rik Fxyd5 S100a9 Vim Isg15 Vasp Cd79b Itgam Fos Hmox1 Serpina3n Eif4e3 Apoa4 Rhoc Igsf6
Clec4e Prg2 Slfnlnc Nnmt Rassf4 Nrros Dock11 Hk2 Tmsb4x Ubd Sorl1 Hck Krt18 Mpeg1 Tbc1d8 Il1rn Lcp1 Chil3 Ctss Lyz1 Nipal1 Ctsg AI467606 Trim30d Cd19
Ltb Tmem71 AU020206 Adm Myb Gpr137b Mt1 Mki67 Cybb Ccr1 Stk17b Pkm Spink1 S100a6 Asprv1 Btg2 Lst1 Cxcl2 H19 Ube2c Fli1 Nxpe4 Ezh2 B830007D08Rik Fn1
Ccnb2 Gltp Ms4a6c Tlr13 Tyrobp H2ac23 Lgmn Anxa1 Shisa5 Twf2 Bmper Lgals1 Socs3 Chi3l1 Gvin1 Gbp3 Kcnt2 Alox5ap Basp1 Lyz2 Saa2 Snx10 Mmp9 Cd5l Ifi47
Zfp217 Itpripl2 A130071D04Rik Tubb1 Ifi27l2a Acta1 Ptpre Rgs19 Bex1 Fcer1g Pdk4 Akr1c18 Plac8 Cd72 Crip1 Slpi Ifitm6 Plek Mfge8 Nlrc5 Cd48 Cdkn2d S100a11 Cytip Slc41a2
Lbp Soat1 Selplg Ly6c1 Tmem176a Spib Ddit4 Tacc2 Mpo Jun Ifi27l2b D17H6S56E-5 Il2rg Slc15a3 Atp11a Hcls1 Trpv2 Spic Gypa BC048546 Cdc25a Mvp Clec4a2 Gzma Msn
Cd300lf Pf4 Zbtb16 Akr1b7 Pira1 Serpina7 Ikbke Fndc3b Capg Irag2 Esm1 Dram1

Down-regulated or lower (188):
Amdhd1, Mfsd2a, C730036E19Rik, Ces1f, Gstm6, Nat8f1, Abcb11, Tkfc, Rgn, Acaca, 2610528J11Rik, Mmd2, Slco1a4, Cyp4f14, Akr1c20, Aox1, Ca14, Pnpla3, Cyp2a5, Vsig4, Sc5d, Tlcd2, Sult2a8, Akr1c19, Slc10a1,
Nit2, Enpep, Cela1, Upp2, Reep6, Hao2, Timd4, Hsd3b5, Slc29a1, Tmt1a3, Gbp2b, Prkd3, Prodh, Prxl2b, BC024137, Lrat, Igfbp3, Aqp8, Cyp1a2, Gstm2, Mia2, Nr1d1, Cyp2c50, Shmt1, Elovl6,
B230114P17Rik, Afm, Hacl1, Gstt1, Khk, Exph5, Slc6a13, Fmo3, Hal, Ugt3a2, Thrsp, Fam25a, Gstt3, Gcdh, Nr1i3, Ugt2b5, Ces3b, H3c14, Me1, Angptl8, Irs1, Clec4f, Ecm1, Cyp2c68, Fmo4,
Hsd17b2, Cyp2c54, Sord, Adh4, Hamp2, Ghr, Cyb5b, Folr2, Slc22a1, D630039A03Rik, Rmdn2, Mup3, Lect2, Ephx1, Ren1, Degs1l, Cyp2b13, Gsta2, Ttc23, Gstm4, Nrep, Tmt1a2, Cyp4a10, C8g, Lactb2,
Igf1, Ces1e, Gstm1, Igfals, Cyp2c37, Hamp, Dbp, Ca3, Ces1g, Idi1, Mup7, Ugt3a1, Fam47e, Cyp2j5, Gsta3, Cyp3a44, Acot4, Aox3, Mup10, Lrit1, Gstm3, Ehhadh, Cyp2d13, Ugt2b1, AI317395,
Tmem14a, Shld2, Fasn, Acy3, Slc22a30, Serpina6, Gabarapl1, Sult1b1, 5730414N17Rik, Slc22a29, Pygl, Tm7sf2, Pklr, Ugt2a3, Akr1c6, Acnat2, Notum, A1cf, Mgll, Bco2, Nudt7, Sucnr1, Cyp7a1, Dpp4, Cyp2g1,
Mid1ip1, Cyp2f2, Pbld2, Slc22a7, Lifr, Dpt, Sdr9c7, Ces2a, Keg1, Pkhd1, Echdc1, L3hypdh, Cyp3a41b, Rdh11, Acot3, BC052688, G6pc1, Coq8a, Slc2a2, Ces2c, LOC100048884, Cyp2c55, Bbox1, Glyat, Cd163,
Adamdec1, Chic1, Acsm1, Hsd3b6, AI195470, Hsd3b3, Akr1c14, Sgpl1, Pm20d1, Nat8f2, Mlxipl, Serpina3k, Hsd3b7

Gene list: Sgpl1 Deficiency mouse GSE18745 sample 548
Study: GSE18745
